Organism: Homo sapiens
Source: Harmonizome dataset LINCS L1000 CMAP Chemical Perturbation Consensus Signatures
Set type: small molecule perturbation
Association: gene-small molecule associations by differential expression of gene following small molecule perturbation
Measurement: gene expression by L1000 assay

Increased expression (1):
AURKB

Decreased expression (1):
COG7

Gene set: BG-1029
